Organism: Homo sapiens
Source: Enrichr library LINCS L1000 Chem Pert
Set type: genes differentially expressed after treatment with a drug or compound
Resource: https://clue.io/

Up-regulated or higher (25):
- COL4A1 (collagen type IV alpha 1 chain)
- LGMN (legumain)
- ARHGAP33 (Rho GTPase activating protein 33)
- HSPA1L (heat shock protein family A (Hsp70) member 1 like)
- CTRB2 (chymotrypsinogen B2)
- ATP6V0C (ATPase H+ transporting V0 subunit c)
- ST3GAL6 (ST3 beta-galactoside alpha-2,3-sialyltransferase 6)
- ALDH3B1 (aldehyde dehydrogenase 3 family member B1)
- CCNF (cyclin F)
- KARS1 (lysyl-tRNA synthetase 1)
- DBH (dopamine beta-hydroxylase)
- AKT1 (AKT serine/threonine kinase 1)
- DNMT1 (DNA methyltransferase 1)
- PMPCA (peptidase, mitochondrial processing subunit alpha)
- FAM234B (family with sequence similarity 234 member B)
- PPP2R5D (protein phosphatase 2 regulatory subunit B'delta)
- CDKN2D (cyclin dependent kinase inhibitor 2D)
- CCNA2 (cyclin A2)
- XK (X-linked Kx blood group antigen, Kell and VPS13A binding protein)
- ATN1 (atrophin 1)
- AOX1 (aldehyde oxidase 1)
- ITGB3 (integrin subunit beta 3)
- NR2F6 (nuclear receptor subfamily 2 group F member 6)
- PAK4 (p21 (RAC1) activated kinase 4)
- HBB (hemoglobin subunit beta)

Down-regulated or lower (111):
ABHD2, ACOT13, ACTB, ADAM17, ADAM5, ADCY1, ADGRE3, ALAD, ALOX12, ALOX12B, AMD1, AMH, ANKRD12, ANKRD27, ANXA3, AP4S1, APAF1, APPBP2, ARAP3, ARHGAP26, ARHGEF40, ARIH2, ARL1, ARMC8, ARSB,
ASB1, ASNS, ASTN1, ATP5MJ, ATP6AP2, ATP6V0A1, ATP6V1D, BAD, BCL6, BICC1, BOP1, BTN3A1, C2CD2, CAT, CD47, CD84, CD86, CDC16, CDH18, CENPA, CES3, CHIC2, CHRNA5, CIAO3, CNOT4,
COA1, COL4A6, DBN1, DCAKD, DEGS1, DPY19L2P2, DUSP3, EED, EIF4EBP1, ELF5, ELMO1, FGF18, FGFR2, FOLH1, FRAT1, FRAT2, FUBP1, FXYD3, GABRG2, GDF2, GFI1B, GJB3, GK, GMIP, GMPR2,
GNAS, GNB3, GNPDA1, GPATCH3, GPX7, GRK3, GUCA2B, GUCY1A2, H2AC8, H2BC5, HAMP, IKBKE, IL1B, IRF5, ITGB5, KIF14, LAGE3, LSR, LYRM1, MYL9, NPAS2, OXCT1, PIP4K2B, PSME2, PTPRC,
RAB31, SACK1E, SMYD3, STAT5B, TAF6, TGFBR2, TIMM17B, TOR1A, TRAM2, WASF3, ZC2HC1C

Gene list: CPC020 VCAP 24H-wortmannin-10.0
